Gene list: Rifaximin_NCI-H661
Species: Homo sapiens
Database: Harmonizome dataset Tahoe Therapeutics Tahoe 100M Perturbation Atlas
Description: Rifaximin perturbation in NCI-H661 cell line (Tahoe Therapeutics)
Set type: drug perturbation
Association: gene-drug perturbation associations by differential expression of gene following drug perturbation
Measurement: gene expression by RNA-seq

Increased expression (100):
IMMP2L, COL11A1, HNRNPA2B1, HSP90AB1, CDH6, THBS1, HSPD1, COL5A2, HSP90B1, ZFAND3, RAI1, VIM, CDH10, ITGB1, PCLO, FNDC3B, EMP1, MEIS2, HNRNPU, NIPBL, ADAM9, HSP90AA1, SUPT5H, HCN1, CANX,
NPM1, PRKDC, TMSB4X, LRRC4C, ROBO1, KPNB1, AKAP12, ZNF608, IGF2BP3, CFL2, CALR, XPO1, NPAS3, UACA, YES1, AHNAK, HNRNPA3, UBR4, KDM3A, UBA2, RERE, FBXO11, ZEB2, MYL6, GARS1,
DYRK1A, TENM3, SNAPC1, SRP54, BMPR2, TAOK1, MKLN1, COL3A1, CDKAL1, PCBP2, POLR2B, DNAJC5, MKI67, SNX6, EIF4G1, CHD4, MATR3, PTGES3, VAPA, ANKRD11, DSCAM, RSRC2, CCT5, UPP1, ECT2,
TRIP12, CLTC, NSUN6, FOXP2, KTN1, HEY1, ATP5F1B, CCT6A, TAF15, HNRNPR, EAPP, IPO7, THOC2, MYO10, GSK3B, SSB, SLC38A1, VIRMA, PSMD2, CTNNA1, TNRC6B, PTK2, CKAP5, WDR70, KAT6A

Decreased expression (100):
- TMSB10 (thymosin beta 10)
- TSC22D2 (TSC22 domain family member 2)
- GAPDH (glyceraldehyde-3-phosphate dehydrogenase)
- RPS19 (ribosomal protein S19)
- NFKBIA (NFKB inhibitor alpha)
- GNB1 (G protein subunit beta 1)
- EEF2 (eukaryotic translation elongation factor 2)
- RPS16 (ribosomal protein S16)
- PRTG (protogenin)
- FGF13 (fibroblast growth factor 13)
- BACH2 (BACH transcriptional regulator 2)
- RPLP1 (ribosomal protein lateral stalk subunit P1)
- RPL35A (ribosomal protein L35a)
- HS3ST5 (heparan sulfate-glucosamine 3-sulfotransferase 5)
- FTL (ferritin light chain)
- GNAS (GNAS complex locus)
- RPL12 (ribosomal protein L12)
- ISG15 (ISG15 ubiquitin like modifier)
- RPL9 (ribosomal protein L9)
- POTEF (POTE ankyrin domain family member F)
- RPS3 (ribosomal protein S3)
- HYCC1 (hyccin PI4KA lipid kinase complex subunit 1)
- RPL5 (ribosomal protein L5)
- MBD5 (methyl-CpG binding domain protein 5)
- CAMKMT (calmodulin-lysine N-methyltransferase)
- CTNNA2 (catenin alpha 2)
- ZCCHC7 (zinc finger CCHC-type containing 7)
- MAP3K2 (mitogen-activated protein kinase kinase kinase 2)
- TWSG1 (twisted gastrulation BMP signaling modulator 1)
- NRXN1 (neurexin 1)
- RPLP2 (ribosomal protein lateral stalk subunit P2)
- HNRNPH1 (heterogeneous nuclear ribonucleoprotein H1)
- ZC3HAV1 (zinc finger CCCH-type containing, antiviral 1)
- PFN1 (profilin 1)
- RASAL2 (RAS protein activator like 2)
- HIBCH (3-hydroxyisobutyryl-CoA hydrolase)
- PTPRJ (protein tyrosine phosphatase receptor type J)
- UGCG (UDP-glucose ceramide glucosyltransferase)
- RPS13 (ribosomal protein S13)
- B2M (beta-2-microglobulin)
- ANKRD33B (ankyrin repeat domain 33B)
- PARD3 (par-3 family cell polarity regulator)
- NTM (neurotrimin)
- KDM4C (lysine demethylase 4C)
- HNRNPC (heterogeneous nuclear ribonucleoprotein C)
- LAMC1 (laminin subunit gamma 1)
- RPL31 (ribosomal protein L31)
- PDE3A (phosphodiesterase 3A)
- DIP2B (DIP2 acetate--CoA ligase B (putative))
- ERLEC1 (endoplasmic reticulum lectin 1)
- UBN2 (ubinuclein 2)
- ARID1A (AT-rich interaction domain 1A)
- ZNF217 (zinc finger protein 217)
- EIF3M (eukaryotic translation initiation factor 3 subunit M)
- B4GALT5 (beta-1,4-galactosyltransferase 5)
- VPS13B (vacuolar protein sorting 13 homolog B)
- CDK6 (cyclin dependent kinase 6)
- RPL36 (ribosomal protein L36)
- MAST2 (microtubule associated serine/threonine kinase 2)
- PPP1CB (protein phosphatase 1 catalytic subunit beta)
- RPL13A (ribosomal protein L13a)
- ARHGAP24 (Rho GTPase activating protein 24)
- CHCHD3 (coiled-coil-helix-coiled-coil-helix domain containing 3)
- CAPZA1 (capping actin protein of muscle Z-line subunit alpha 1)
- SLC25A24 (solute carrier family 25 member 24)
- ASH1L (ASH1 like histone lysine methyltransferase)
- EPHA5 (EPH receptor A5)
- ARHGEF4 (Rho guanine nucleotide exchange factor 4)
- MLLT10 (MLLT10 histone lysine methyltransferase DOT1L cofactor)
- GCC2 (GRIP and coiled-coil domain containing 2)
- PDS5B (PDS5 cohesin associated factor B)
- RAB30 (RAB30, member RAS oncogene family)
- RPS2 (ribosomal protein S2)
- EIF3K (eukaryotic translation initiation factor 3 subunit K)
- POGZ (pogo transposable element derived with ZNF domain)
- TRPS1 (transcriptional repressor GATA binding 1)
- ID3 (inhibitor of DNA binding 3)
- DENND4A (DENN domain containing 4A)
- PTPN13 (protein tyrosine phosphatase non-receptor type 13)
- RABGAP1 (RAB GTPase activating protein 1)
- RPL11 (ribosomal protein L11)
- CKAP2 (cytoskeleton associated protein 2)
- GSTP1 (glutathione S-transferase pi 1)
- EIF4G3 (eukaryotic translation initiation factor 4 gamma 3)
- ASPH (aspartate beta-hydroxylase)
- WDR26 (WD repeat domain 26)
- ATP1B3 (ATPase Na+/K+ transporting subunit beta 3)
- S100A9 (S100 calcium binding protein A9)
- TBC1D12 (TBC1 domain family member 12)
- TBCA (tubulin folding cofactor A)
- MYADM (myeloid associated differentiation marker)
- NCOA3 (nuclear receptor coactivator 3)
- TAPBP (TAP binding protein)
- AKT2 (AKT serine/threonine kinase 2)
- PFDN1 (prefoldin subunit 1)
- PALLD (palladin, cytoskeletal associated protein)
- DCAF7 (DDB1 and CUL4 associated factor 7)
- VEGFA (vascular endothelial growth factor A)
- KIF2A (kinesin family member 2A)
- RFC3 (replication factor C subunit 3)
